Silenced gene: NUCB2
Species: Homo sapiens
Database: CM4AI KOLF21J CRISPRi Gene Perturbation Atlas, Harmonizome

Up-regulated genes (247):
ABCG5, ACBD7, ADGRB3, ADRA1B, AKR1C2, ALOXE3, ALX4, ANKRD28, ANKRD7, ANOS1, APTX, ARG2, ARMCX1, ASB4, ATP6V0E1, AVPR1B, BAHCC1, BAIAP2L1, BARHL1, BDP1, BOLL, BTC, C1QL2, C22orf15, C22orf42,
CABP7, CACNG2, CALM3, CAMK1D, CAND1, CATIP, CBY2, CBY3, CCER2, CCR3, CD19, CD68, CD99, CDH19, CELA3A, CELSR1, CFAP97D2, CFAP99, CFHR3, CFP, CIDEA, CIMIP7, CLCNKA, CLDN2, CLEC14A,
CLRN2, COL19A1, COPZ2, CPQ, CREB3L3, CRYAA, CYP26C1, CYP2C19, CYP4Z1, DBNL, DDA1, DHX16, DHX32, DPRX, DQX1, DTD1, DTX3, DUS3L, DYNAP, EDN3, EFCC1, ELMOD2, ELMOD3, ELP5, EPX,
ERCC8, ETV2, EVI2A, EXOSC10, EYA4, F2, FAM153A, FAM177B, FAM209A, FAM9C, FASN, FATE1, FGF10, FGFBP2, FOLR1, FOXA2, FPR3, FRMPD2, GAL3ST3, GCNT3, GDPD3, GK3, GNAT3, GNG8, GOLGA6D,
GOLGA8H, GPR87, GRXCR2, GSTM5, HAUS7, HIC1, HIGD1C, HSPB9, IARS2, IER3, IFI16, IFNE, IL17RA, IL17REL, IL22RA1, ITK, KCNA6, KCNJ15, KDM7A, KIAA1143, KLK5, KNG1, LACTBL1, LARS1, LCNL1,
LCP1, LOC128125816, LSM8, LTF, MACROD2, MAGEB17, MED28, MEPE, MIP, MSR1, MUC5B, MXRA8, MYO1A, NFATC1, NOX3, NPR3, NRIP2, NT5DC4, NTN5, NTSR2, NUDT18, NXPE1, NYX, ODAD1, OPRM1,
OR4D9, OR51M1, OR52E5, OR6J1, OR8D4, ORM2, P2RY2, PABPC1L2B, PAIP2, PAMR1, PAPOLB, PAQR8, PCDHA1, PCDHB9, PCDHGA9, PCDHGB3, PCDHGB5, PDE1A, PIGH, PITX1, PLEK2, PODN, PPP1R2C, PPP1R3D, PPP2R2D,
PROC, PRSS33, PRSS55, PTEN, PTGS1, PTMS, PTPRH, PYDC1, RAB11FIP1, RASSF10, RBBP4, RBM41, RGS8, RIPK3, RMDN3, RNF113B, RPSA2, S100B, S100G, SCG2, SCN10A, SCNN1D, SEPTIN12, SERPINA12, SERPINB3,
SH2D4B, SH3YL1, SKP1, SLC16A5, SLC26A4, SLC35F3, SLC6A4, SLC9A2, SLCO1C1, SLFN14, SNAP91, SNCG, SOAT2, SOCS2, SOST, SPAG6, SPATA9, SPHKAP, SPINK14, SPNS3, STAT1, SULT1B1, SYP, SYTL4, TAMM41,
TBX3, TCEA3, TEX38, TF, TGM5, TMEM132E, TMEM176B, TMPRSS11E, TNFRSF13B, TNFRSF9, TPTE2, TREH, TREML1, TRPM8, UBE2J2, VARS1, VN1R2, VWA7, WARS2, ZACN, ZBTB33, ZNF746
